NFIA DEFICIENCY MOUSE GSE4623 CREEDSID GENE 666
Mus musculus, Enrichr library TF Perturbations Followed by Expression

Study: GSE4623
Set type: genes differentially expressed after knockdown, knockout, mutation or overexpression of the named gene
Resource: http://www.ncbi.nlm.nih.gov/geo/

Up-regulated or higher (339):
Cox7b, Gapdh, Pdhb, Ddit4, Stx7, Gsk3a, Grina, Pafah1b1, Necap1, Larp1, Ran, Prmt1, Slc6a1, Rps3, Ubqln1, Srsf11, Stx12, Fth1, H19, Nell2, Trappc4, Hmgcs1, Cnih2, Foxg1, Nptn,
Aldoa, Rps2, Atp5f1e, Tmsb10, Abhd16a, Arih1, Aatk, Map1lc3a, Rpl21, Sdhb, Pkm, Ndn, Ap2b1, Atp5po, Celf2, Ctsl, Ppia, Rac1, Nans, Arhgap39, Vbp1, Rnf208, Psmb2, Selenof, Sparc,
Ncdn, Cyfip2, Rpl28, Ina, Spin1, Zic1, Plxna2, Cldn5, C1qc, Skp1, Ahcyl1, Psmb7, Eif3d, Snap91, Ubqln2, Add1, Rraga, Sh3gl1, Smdt1, Mest, Mapk9, Tspyl4, Sox2, Dcn, Sst,
Ddah2, Cst3, Rps28, Ndufb9, Gnas, Sema6d, Bsg, Slc25a4, Ubb, Ndufs1, Dnajc5, Uqcrc1, Gtf2i, Sgip1, Jund, Fkbp1b, Ptma, Ndfip1, Arl4c, H1f0, Ywhaq, Tmem119, Rpl5, Evl, Vamp2,
Apoe, Dennd5a, Erh, Elob, Fkbp1a, Agrn, Arnt2, Lrrc59, Laptm4a, Ube2v1, Sh3bp5, Snrpd2, Eif3g, Marcksl1, Fasn, Bzw2, Tspan5, Cul3, Basp1, Palm, Mprip, Sptan1, Ubc, Serpini1, Dync1h1,
Fdps, Ndufs3, Actb, Flii, Slc32a1, Cox7c, Kif5c, Nsf, Lmnb1, Pcsk1n, Tubb2a, Slc22a17, Vps72, Eif3c, Sult4a1, Ndufv3, Wdr13, Rrp7a, Ndufb8, Eef1a1, Arf1, Rnasek, Mdh2, Polr2m, Pabpn1,
Ergic1, Gspt1, Syt1, Sparcl1, Prpf8, Brk1, Xist, Ppp1cc, Aars1, Prrc1, Ctnnb1, Prkcsh, Ebf3, Ap2m1, Cdk5r1, Kctd12, Man2c1, Pkp4, Gap43, Ppm1g, Slc7a5, Gabrb3, Tle5, Smap1, Atp5f1a,
Gng3, Rbm42, Thy1, Rnf5, Ckb, Hint1, Psma6, Eef2, Rps7, Atp9a, Calm3, Atp13a2, St8sia2, Cox6a1, Coa3, Nop10, Raf1, Psmd13, Calm2, Banf1, Cul1, Nrdc, Apcdd1, Arl2bp, Lgals1,
Nfib, Kdelr1, Slc6a9, Ctps1, Trim28, Hdac2, Papss1, Mapt, Psmb6, Olfm1, Gnai3, Syt11, Wsb2, Arhgdia, Ssr3, Usp22, Gnaz, Rpl18, Coro1c, Lsm8, Cirbp, Anxa2, Ndufab1, Rnf19b, Ache,
Rabac1, Arpc3, Znrd2, Myl12b, Cfl1, H2az1, Fyn, Ywhah, Fbxo21, Ramp1, Sdhd, Atxn10, Pcbp4, Thrap3, Meg3, Brox, Spock2, Reep5, Ndrg4, U2af1, Nf2, Rnd2, Flot1, Arid1a, Rpl37a,
Samd10, Acta1, Adprh, Ywhag, Nefl, Sdhc, Mlf2, Cyc1, Smarca4, H2ac6, Spp1, Adgrl1, Smad1, Psmc2, Pisd, Lrrc58, Pgam1, Rnf14, Cox5b, Atp5f1c, Napa, Prkaca, Cpe, Ube2n, Bcar1,
Snx3, Col1a1, Cltc, Uqcrq, Syngr1, Srm, Dnm1, Map1lc3b, Map2, Eid1, Cd200, Dpysl3, Phb2, Kif1a, Eef1a2, Csnk1g2, App, Akr1a1, Ndufa9, Tubb4a, Slc12a4, Pld3, Dynll2, Pacsin1, Aco2,
Pabpc1, Dld, Alg2, Pcdhga10, Ehmt2, Apc, Pou3f3, Cacnb3, Tagln2, Dab2ip, Atp6v1g1, Mrfap1, Pip5k1c, Prdx1, Rab7, Pfn2, Rpl22l1, Apod, Rpl13, Wnt7b, Atp5if1, Arf4, Clptm1l, Stmn1, Wdr6,
Bmp7, Rps26, Ergic3, Park7, Rap1gds1, Uba1, Pbx3, Id2, Rbm3, Glo1, Ociad1, Ly6h, Eif1, Sox4

Down-regulated or lower (210):
Acbd6 Acly Akirin2 Alas2 Alk Ankfy1 Arf5 Arfgap2 Arglu1 Arl6ip1 Arpc2 Atp6v0b Atp6v0c Atp6v0e2 Atp6v1e1 Atxn7l3b Bdkrb1 Bex4 Bok Bpnt2 Carhsp1 Cbfb Ccdc6 Ccng2 Cd24a
Cd99 Cd99l2 Cdh1 Cdh2 Copb2 Cops9 Crebbp Cript Crybb2 Csad Csde1 Ctnnd1 Ctrb1 Cyp4b1 Dbi Dcx Ddx3y Dnpep Dpcd Dstn Dynll1 Eif4a2 Elavl3 Fabp5 Fabp7
Fdft1 Fignl1 Fkbp8 Rufy3 Gaa Gabarap Galnt1 Gdap1 Gnl1 Got2 Gpr12 Gria2 Gstm2 Gstm5 Gstp1 H1f10 H3c11 H3f3a Hdgf Hgs Hmgn1 Hnrnpa2b1 Hnrnpd Hnrnph1 Hsbp1
Hsp90aa1 Hsp90b1 Hspd1 Htra2 Ift88 Igf1r Igf2 Immt Inpp4a Isca1 Kcnn1 Krr1 Krt86 Krtap5-1 Lmo4 Lypla2 Maea Map6 Mapk8 Marcks Mcrip1 Med22 Med27 Mff Mfge8
Mllt11 Morf4l2 MT2A Mag Mycbp2 Mypop Ncam1 Ndufa2 Ndufc1 Nnat Nppa Nr1h2 Nrep Nudcd3 Paip2 Pcbp2 Pcdha12 Pde1b Pgm2 Pim1 Pip4k2c Pkia Pla2g1b Pnrc2 Pofut2
Polm Polr2a Ppib Ppp2r2b Prepl Psd Psmc6 Ptgds Ptger1 Ptms Ptp4a1 Ptp4a2 Pum2 Rack1 Rad23b Rae1 Rbbp4 Rbfox2 Rbm18 Rbm4b Rbx1 Rgs14 Rhob Rnf38 Rnf4
Rpl10a Rpl13a Rpl23a Rpl37 Rpl41 Rpl7 Rplp0 Rplp1 Rps11 Rps13 Rps15a Rps17 Rps23 Rps24 Rps27a Rps4x Rps5 Rtn3 Rxrb Sec16a Selenot Sem1 Sft2d1 Shkbp1 Sidt2
Six2 Slc25a25 Slc30a3 Snrpb Snrpg Sod3 Sox11 Sptbn1 Ssrp1 St8sia4 Stk40 Stom Tbc1d10a Tcf4 Tef Timp1 Tmsb4x Tomm70a Top1 Tpt1 Tradd Tuba1a Tuba1c Tubb3 Txnrd3
Ubl5 Uqcc1 Usp34 Vps28 Wsb1 Xpr1 Ywhaz Zfr2 Zmynd11 Zwint
